Organism: Homo sapiens
Source: Enrichr library LINCS L1000 Chem Pert
Set type: genes differentially expressed after treatment with a drug or compound
Resource: https://clue.io/

Up-regulated or higher (83):
IGF2BP2, DECR2, TRIM13, RAP1GAP, ITGB5, SYTL2, IVD, IDUA, NPHP4, HUNK, CD44, ERO1A, IFT122, ANKRA2, RAD50, CASP10, TAF4, IGHM, EXOSC4, NOTCH1, MYCBP2, AGO2, COPS7B, NPM1, LAP3,
NPM3, LMO4, HUS1, FOSL1, CERS4, CBLL1, FOXC2, AK2, EMG1, ITGB1BP1, CTSB, COPS8, PIGF, TMEM63A, DNASE1L2, HLA-DRB4, PATJ, GTF2H2B, JPT2, ANXA4, NR0B2, DNMT1, PTGDR, LHCGR, LMX1B,
PSMB5, KCND3, KCNK7, KDM6A, SFRP1, AMDHD2, TBC1D1, NR4A3, THAP1, NR0B1, KIF18B, ATP5F1D, ATOSB, MLEC, ATXN10, ARFGAP1, APAF1, CHAC1, RAB3GAP1, AKR1C3, CMAS, HNF4G, PGRMC1, ARID5B, HSPA13,
TAF1A, WSB1, TCF12, PNP, ITCH, CCND2, RTN3, NR3C1

Down-regulated or lower (75):
MBOAT7, GABPB1-IT1, BMP8B, POP4, BLOC1S1, CNTNAP1, CCR9, ELSPBP1, EIF2B3, GYG2, CSGALNACT2, PCM1, CDKN1C, CD55, AKR1C1, CPS1-IT1, ARL3, ATP6V1D, DOCK5, ATG12, DAG1, CDR1, COL10A1, CDH4, ABCC3,
FH, RETREG2, ATXN7L1, EMP1, ATF7IP, B4GALT7, FDPS, OXSM, HDAC6, SEC61A2, GTPBP4, GCAT, PIP4K2B, PLPP1, CIB2, MTERF3, RUVBL1, DNAH3, NTRK2, ADH5, ALOX15B, LARP1, CD6, DKFZP547G183, ARHGAP25,
B3GALT1, BLNK, AMMECR1, CASKIN2, AOAH, SNTB2, ARID1A, HFE, CLN3, STAT5B, AK2, EBP, CHN2, GNL3LP1, BCAT1, ELP5, HLA-DMA, LINC01565, NRAS, BBIP1, FAM149B1, CAPRIN2, ATP2A3, AP3S2, DHRS2

Set: CPC006 A375 6H-su11652-10.0
